Organism: Homo sapiens
Source: CM4AI KOLF21J CRISPRi Gene Perturbation Atlas, Harmonizome

Up-regulated genes (230):
ABCA9, ACSBG2, ACTL8, ADAM12, ADAM7, ALDH1A2, ALG10B, AMY1A, ANAPC11, ANKRD2, ANKRD20A1, ANKRD61, AOC1, AQP7, ARMCX5-GPRASP2, ASAH2, ASB12, ATP13A5, BBC3, BEX2, BIRC3, BRD2, BSCL2, BSX, C14orf93,
C1QTNF9, C3orf22, C5AR1, C7, CABP4, CACNA2D1, CALHM1, CALML5, CARD9, CASP7, CBLN3, CCDC170, CCDC42, CCNB3, CD101, CD180, CD248, CD300LG, CD74, CD79A, CDC20, CDH13, CDHR5, CDKL5, CFAP119,
CFAP45, CFAP53, CFAP65, CHMP1B, CIBAR2, CIMAP2, CLCF1, CLDN34, CLEC18C, CLEC4D, CNTF, CORO6, COX20, COXFA4L2, CPA3, CPB1, CPEB3, CPO, CSAG2, CST1, CTXND2, CXCL16, CXCR2, DAO, DDIT4,
DDX11, DEUP1, DLK1, DLX3, DMBX1, DNAI7, DRAXIN, DRD2, DUSP19, DUSP26, DYNAP, EHBP1, EIF3CL, ESPNL, EXTL1, F2RL2, F7, FAIM2, FAM151B, FAM228A, FGD2, FGF16, FGL2, FKBP10, FXN,
GALR2, GALR3, GCOM1, GLB1L, GPR37L1, GPR52, GPR75, GPT, GRN, GSTM4, GYPE, HECA, HJV, HPR, IFT172, IGFL4, INSM1, ITGAX, ITK, KCNF1, KCNH3, KCNJ9, KLF9, LETMD1, LGALS7B,
LILRA6, LOC124906892, LRRC55, MAML2, MAP1LC3C, MAPK1, MGAM2, MTA3, MTMR14, MTPAP, MYCT1, MYO1A, MYO1G, MYOCOS, MYOM3, NAA60, NDUFAF6, NHSL1, NIT1, NOTCH2NLB, NPAP1, NPIPA5, NR5A1, NTRK2, NUMB,
OR11H4, OR2A42, OR2AJ1, OR51B5, OR52A5, OTOP2, OXT, PADI1, PALMD, PAX1, PDE7B, PDLIM7, PIRT, PIWIL3, PKIG, POPDC2, POTEI, PRAM1, PRB2, PRKD2, PRRT1B, PRSS33, PRSS37, PSCA, PTGDR,
PTPN23, RABEP1, RGS8, RHBDF2, RPL3L, RUSC1, SCAF4, SEMA4G, SFTA2, SHANK2, SIGLEC7, SIM2, SLC38A3, SLC6A13, SLC6A3, SLC7A13, SLC7A4, SLC9A3, SLCO3A1, SNX31, SOAT2, SPDEF, SPMIP11, SPPL2B, SPRY4,
STRC, SYCP1, TACR2, TBPL2, TCAF2, TIMP2, TLR1, TM4SF1, TMEM128, TMEM236, TMEM278, TMPPE, TMPRSS5, TNFRSF13B, TREH, TRIM73, TULP4, UBL4B, VMP1, VWA7, WDR19, WDR64, XPNPEP2, ZAR1, ZCCHC2,
ZCCHC8, ZNF441, ZNF503, ZNF831, ZPLD1

Silenced gene: KIF17
